Beta-Naphthoflavone-80 mg/kg in CMC-Rat-Liver-28d
Rattus norvegicus, Enrichr library DrugMatrix

Set type: genes differentially expressed in rat or human cells and tissues after a compound
Resource: https://ntp.niehs.nih.gov/drugmatrix/

Up-regulated or higher (259):
Abcb11, Abcc2, Abhd2, Acadvl, Acp2, Acsm2, Adora3, Adtrp, Agxt2, Akap17a, Akr1a1, Akr1c14, Akr1d1, Aldh3a1, Amacr, Ammecr1l, Aox1, Atad1, Atp5f1a, Atp6v1a, C10h5orf15, C13h1orf115, C1qbp, C1s, C3,
C4bpa, C4bpb, C9, Cavin3, Ccdc126, Ccdc47, Ccl6, Ccng1, Cd36, Cd53, Cd74, Cdh1, Cdh17, Ceacam1, Cfi, Chmp5, Clic2, Clp1, Cltc, Cmpk1, Cmtr1, Comt, Cops4, Copz1, Cp,
Cpb2, Cpeb4, Cpne8, Cpt1a, Crot, Cxcl12, Cyb5a, Cyp1a1, Cyp1a2, Cyp1b1, Cyp2a2, Cyp8b1, Dab2ip, Ddx6, Derl1, Dhrs1, Dhtkd1, Diaph1, Dlc1, Dmgdh, Dpagt1, Dpp4, Dstn, Dync1li2, Dynlt3,
Ece1, Eci3, Eif2s2, Eif4e, Eif4g2, Eif5, Enpp2, Ephx1, Esd, F5, Fabp7, Fads1, Fads2, Fam237a, Fam91a1, Fbp1, Fgb, Fgfr2, Flna, Fmo5, Fndc3a, Fndc3b, Fyttd1, Gadd45a, Gars1,
Gc, Gk, Glul, Gne, Gnpnat1, Gpnmb, Gsap, Gsta2, Gstm1, Gstt3, Gucy1b2, Haao, Hadh, Hao2, Helz2, HIST1H4B, Hnrnpk, Hp, Hsd17b2, Hsd17b6, HSD3B, Hspa5, Hspa8, Id2, Irak1,
Itih3, Itih4, Jade1, Kank1, Kat2b, Katnbl1, Kdelr2, Kynu, Ldha, Ldhal1, Lgals8, LOC100910973, LOC302085, LOC366772, Lrp1, Ltn1, Lypla2, Mal2, Man1a1, Marchf6, Mgat4b, Mpc1, Mtch2, Mtpn, Myh9,
Ndfip1, Nfe2l2, Nlrp6, Notch2, Nploc4, Nptxr, Nqo1, Nsdhl, Nt5e, Oaf, Olr59, Orm1, Osgin1, Pacc1, Papss2, Pbld1, Pcbp1, Pdia4, Pdk4, Pgam1, Pitpnb, Plbd1, Plpp3, Prdx1, Prkar2a,
Prkd3, Psma1, Psma4, Psma5, Psmb10, Psmb3, Psmc2, Psmc4, Psmd2, Psme1, Psme2, Ptpn11, Pyroxd2, Rab11a, Rai14, Retsat, RGD1309362, RGD1564906, Rnf10, Rreb1, RT1-Da, Sc5d, Scp2, Sdc2, Sec22b,
Sec23b, Selenbp1, Selenop, Serp1, Serpina10, Serpina3c, Serping1, Shfl, Shmt2, Skap2, Slc10a1, Slc19a2, Slc22a18, Slc25a30, Slc3a2, Slc4a4, Slco2b1, Smim14, Smpd1, Son, Spcs3, Srsf5, Stac3, Stard7, Stat3,
Stk38, Stmp1, SULT1C1, Dst, Sypl1, Syvn1, Tbca, Tbce, Tceal8, Tcp1, Tm9sf1, Tmed7, Tmed9, Tmem135, Tmem14c, Tmem254, Trappc13, Tsku, Tspan12, Tubb4b, Ubl3, Ubr7, Ugdh, UGT1A6, Ugt2b15,
Upb1, Use1, Uso1, Usp14, Vdac2, Vtn, Xpo7, Zfp36l1, Zfp36l2

Down-regulated or lower (341):
Abcc6, Acaa2, Acadl, Acadm, Acads, Acat1, Acox1, Acox2, Acsl1, Acsl4, Adamtsl4, Adh1c, Adh4, Adh7, Agpat2, Agt, Ahcy, Ak3, Akap4, Alb, Aldh6a1, Anapc11, Ang, Ankrd46, Apcs,
Apeh, Apoa1, Apoa2, Apoa5, Apoc1, Apoe, Arf5, As3mt, Asgr2, Tat, Atp1b1, Atp5f1d, Atp5mc2, Atp5mc3, Atp5po, Atp6v0b, Avpr1a, Baat, Banf1, Bcas2, Bckdhb, Bkgd, Bmal1, Bola1, Bri3,
Bsg, C1qc, C5h1orf50, C5l1, Ca3, Camk1, Cd302, Cdc42ep4, Cdkn1a, Cdo1, Cebpa, Cela1, Cept1, Ces1c, Ces1e, Chkb, Chst10, Cib1, Cideb, Cisd1, Cisd3, Clpx, Clta, Clu, Cmbl,
Cmc1, Cnppd1, Col18a1, Cops9, Cox14, Cox7a2l, Cpn1, Cpq, Crat, Cstb, Cth, Cuta, Cyp2c11, Cyp2c22, Cyp2c6, Cyp3a18, Cyp3a23-3a1, Cyp3a9, Cyp51, Cyp7a1, Dcxr, Degs1, Dexi, Dio1, Dnajc12,
Uox, Dohh, Dram2, Dusp7, Ehhadh, Ei24, Emc3, Enc1, Enpp3, Ephx2, Ethe1, Fabp1, Fbxo9, Fcgrt, Fetub, Fh, Fmo1, Fmo3, Ftcd, Fth1, Furin, G0s2, G6pc1, Gabarap, Gamt,
Gbe1, Gcgr, Gchfr, Gda, Ghdc, Glod5, Glyatl2, Gnb1, Gnmt, Grhpr, Grpel1, Hacl1, Hal, Herpud1, Hexa, Hmga2, Hmgn1, Hprt1, Hrg, Hsd17b10, Hsd3b7, Hspe1, Iah1, Ibsp, Igfbp2,
Igfbp3, Il1rap, Inmt, Insig2, Isca2, Isoc2b, Khk, Klf15, Klf9, Pnp, Lamp1, Lamtor2, Lgalsl, LOC120101643, LOC679725, Lrpap1, Lsr, Lyplal1, Macrod1, Macroh2a1, Map2k5, Mat1a, Mcee, Mcrip2, Mfsd2a,
Mgat1, Mgmt, Mgst1, Mif, Mlycd, Mpst, Mrfap1, Mrpl15, Mrpl18, Mrpl28, Mrpl30, Mrpl9, Mrps24, Mrps35, Mrps5, Msrb1, Mst1, Mtarc1, Napa, Ncln, Ndufa3, Ndufa5, Ndufb11, Ndufb5, Ndufb7,
Ndufb8, Ndufs7, Ndufv2, Nedd8, Nit1, Nlgn2, Npm1, Nr1i2, Nubp1, Nudt4, Nupr1, Pabir1, Pah, Park7, Pck1, Pecr, Pemt, Pex11a, Pfdn5, Pfkfb1, Pgk1, Pgrmc2, Pigr, Pkdcc, Plbd2,
Plg, Pmvk, Pnpla2, Pnrc1, Pold4, Polg, Popdc2, Ppa1, Ppp1r3c, Prdx4, Proc, Prodh1, Prodh2, Prph, Psma6, Psmb4, Psmg1, Ptgr1, Pttg1ip, Pxmp2, Rab17, Rab29, Rab5if, Rack1, Rarres2,
Rbp1, Rdh16, RGD1561181, Rida, Rnase4, Rnaset2, Rnf8, Rpl10a, Rpl12, Rpl23, Rpl39, Rpl6, Rps10, Rps11, Rps17, Rps19, Rps20, Rps8, Rpsa, Sar1b, Selenof, Selenow, Sephs2, Serpina3m, Serpina3n,
Sert1, Sigmar1, Slc22a1, Slc25a20, Slc27a2, Slc37a4, Slc38a3, Slc66a2, Slc6a13, Slco1a1, Slpi, Smad5, Smagp, Snx3, Sorbs1, Spp2, Sqor, Srd5a1, Srrm2, Ssr2, Stap2, Stbd1, Sts, Stt3b, Suclg1,
Sulf2, Sult1a1, Sult1e1, Sult2a1, Swi5, Tacr1, Taldo1, Tfam, Tgoln2, Timm13, Timm8a1, Tm4sf4, Tmbim6, Tmem11, Tmem147, Tmem150a, Tmem183a, Tmem205, Tmem218, Tmem256, Tmem53, Tmt1a, Tp53i13, Tprg1l, Tpt1,
Tram1, Tsc22d3, Tsen34, Tst, Txndc15, Ube2b, Ugp2, Urah, Usp2, Vps51, Wbp1l, Wfdc2, Ypel3, Zfand6, Zfp354a, Zfyve21
